CPC014 HA1E 6H-gr-103-10.0
Homo sapiens, Enrichr library LINCS L1000 Chem Pert

Set type: genes differentially expressed after treatment with a drug or compound
Resource: https://clue.io/

Up-regulated or higher (18):
- DICER1 (dicer 1, ribonuclease III)
- SMNDC1 (survival motor neuron domain containing 1)
- CCR9 (C-C motif chemokine receptor 9)
- FBXW10B (F-box and WD repeat domain containing 10B)
- APEH (acylaminoacyl-peptide hydrolase)
- ASRGL1 (asparaginase and isoaspartyl peptidase 1)
- PTK2B (protein tyrosine kinase 2 beta)
- FLJ42627 (uncharacterized LOC645644)
- DNTTIP2 (deoxynucleotidyltransferase terminal interacting protein 2)
- AGO2 (argonaute RISC catalytic component 2)
- APOOL (apolipoprotein O like)
- AAK1 (AP2 associated kinase 1)
- MARS1 (methionyl-tRNA synthetase 1)
- C5 (complement C5)
- GABBR2 (gamma-aminobutyric acid type B receptor subunit 2)
- ADH5 (alcohol dehydrogenase 5 (class III), chi polypeptide)
- CDC42EP1 (CDC42 effector protein 1)
- EIF4B (eukaryotic translation initiation factor 4B)

Down-regulated or lower (4):
CSGALNACT2, FKBP1A, PPWD1, DDR1
